Gene list: CPC006 WSUDLCL2 6H-le 135-20.0
Species: Homo sapiens
Database: Enrichr library LINCS L1000 Chem Pert
Set type: genes differentially expressed after treatment with a drug or compound
Resource: https://clue.io/

Up-regulated or higher (79):
- IL6ST (interleukin 6 cytokine family signal transducer)
- LSM14A (LSM14A mRNA processing body assembly factor)
- NPHP4 (nephrocystin 4)
- GARRE1 (granule associated Rac and RHOG effector 1)
- CPN2 (carboxypeptidase N subunit 2)
- UBE2C (ubiquitin conjugating enzyme E2 C)
- MAIP1 (matrix AAA peptidase interacting protein 1)
- DRD2 (dopamine receptor D2)
- C5 (complement C5)
- CDH3 (cadherin 3)
- HSPG2 (heparan sulfate proteoglycan 2)
- CHRNB1 (cholinergic receptor nicotinic beta 1 subunit)
- ANGPT2 (angiopoietin 2)
- PDX1 (pancreatic and duodenal homeobox 1)
- MVB12B (multivesicular body subunit 12B)
- LDB3 (LIM domain binding 3)
- GRM1 (glutamate metabotropic receptor 1)
- ALG12 (ALG12 alpha-1,6-mannosyltransferase)
- AKIRIN2-AS1
- PLOD2 (procollagen-lysine,2-oxoglutarate 5-dioxygenase 2)
- EPOR (erythropoietin receptor)
- ASAP2 (ArfGAP with SH3 domain, ankyrin repeat and PH domain 2)
- CROCC (ciliary rootlet coiled-coil, rootletin)
- CBLL1 (Cbl proto-oncogene like 1)
- F3 (coagulation factor III, tissue factor)
- ANP32A (acidic nuclear phosphoprotein 32 family member A)
- SQLE (squalene epoxidase)
- PODXL (podocalyxin like)
- PLP1 (proteolipid protein 1)
- ASMTL-AS1 (ASMTL antisense RNA 1)
- NUP88 (nucleoporin 88)
- PLS3 (plastin 3)
- CD40 (CD40 molecule)
- GYG2 (glycogenin 2)
- PPP1CA (protein phosphatase 1 catalytic subunit alpha)
- PPP1R14B (protein phosphatase 1 regulatory inhibitor subunit 14B)
- CSF2RA (colony stimulating factor 2 receptor subunit alpha)
- LHFPL6 (LHFPL tetraspan subfamily member 6)
- C2CD5 (C2 calcium dependent domain containing 5)
- RRP8 (ribosomal RNA processing 8)
- CEP85 (centrosomal protein 85)
- WFDC8 (WAP four-disulfide core domain 8)
- GRID2 (glutamate ionotropic receptor delta type subunit 2)
- DNAL4 (dynein axonemal light chain 4)
- COL8A2 (collagen type VIII alpha 2 chain)
- KIF17 (kinesin family member 17)
- NR0B1 (nuclear receptor subfamily 0 group B member 1)
- ASRGL1 (asparaginase and isoaspartyl peptidase 1)
- CCL25 (C-C motif chemokine ligand 25)
- CLDN15 (claudin 15)
- PCDH7 (protocadherin 7)
- ADCY2 (adenylate cyclase 2)
- LOC220594
- OAS1 (2'-5'-oligoadenylate synthetase 1)
- IFI44L (interferon induced protein 44 like)
- CSNK1A1 (casein kinase 1 alpha 1)
- GNG5 (G protein subunit gamma 5)
- JUN (Jun proto-oncogene, AP-1 transcription factor subunit)
- C1orf35 (chromosome 1 open reading frame 35)
- HEATR1 (HEAT repeat containing 1)
- DYNC2LI1 (dynein cytoplasmic 2 light intermediate chain 1)
- CDHR1 (cadherin related family member 1)
- ELP3 (elongator acetyltransferase complex subunit 3)
- TUBB6 (tubulin beta 6 class V)
- ACAT2 (acetyl-CoA acetyltransferase 2)
- ADH5 (alcohol dehydrogenase 5 (class III), chi polypeptide)
- FERMT2 (FERM domain containing kindlin 2)
- MNAT1 (MNAT1 component of CDK activating kinase)
- ETF1 (eukaryotic translation termination factor 1)
- DNAH9 (dynein axonemal heavy chain 9)
- POLR3F (RNA polymerase III subunit F)
- CEP97 (centrosomal protein 97)
- ARFRP1 (ARF related protein 1)
- SLC30A10 (solute carrier family 30 member 10)
- GYS1 (glycogen synthase 1)
- RRN3 (RNA polymerase I transcription factor RRN3)
- TRIM13 (tripartite motif containing 13)
- NR0B2 (nuclear receptor subfamily 0 group B member 2)
- SYNRG (synergin gamma)

Down-regulated or lower (65):
- BHMT2 (betaine--homocysteine S-methyltransferase 2)
- KPNA2 (karyopherin subunit alpha 2)
- FKBP4 (FKBP prolyl isomerase 4)
- ATXN1 (ataxin 1)
- DNAI2 (dynein axonemal intermediate chain 2)
- KLHL20 (kelch like family member 20)
- PTPN22 (protein tyrosine phosphatase non-receptor type 22)
- TOX4 (TOX high mobility group box family member 4)
- DNTTIP2 (deoxynucleotidyltransferase terminal interacting protein 2)
- PTPRC (protein tyrosine phosphatase receptor type C)
- HUS1 (HUS1 checkpoint clamp component)
- PYY (peptide YY)
- DLG4 (discs large MAGUK scaffold protein 4)
- PPID (peptidylprolyl isomerase D)
- ID4 (inhibitor of DNA binding 4)
- ALMS1 (ALMS1 centrosome and basal body associated protein)
- CRTC3 (CREB regulated transcription coactivator 3)
- OPRM1 (opioid receptor mu 1)
- LINC00472 (long independently transcribed non-coding RNA 472)
- APEH (acylaminoacyl-peptide hydrolase)
- ATXN7L1 (ataxin 7 like 1)
- APRT (adenine phosphoribosyltransferase)
- CRY2 (cryptochrome circadian regulator 2)
- CCNL2 (cyclin L2)
- ARHGAP15 (Rho GTPase activating protein 15)
- ADRA1A (adrenoceptor alpha 1A)
- EPS8 (EGFR pathway substrate 8, signaling adaptor)
- RAB11FIP2 (RAB11 family interacting protein 2)
- PVALB (parvalbumin)
- AKR7A3 (aldo-keto reductase family 7 member A3)
- ALCAM (activated leukocyte cell adhesion molecule)
- CDKN1C (cyclin dependent kinase inhibitor 1C)
- NTRK2 (neurotrophic receptor tyrosine kinase 2)
- CENPM (centromere protein M)
- ANXA11 (annexin A11)
- GPAA1 (glycosylphosphatidylinositol anchor attachment 1)
- AAK1 (AP2 associated kinase 1)
- LHPP (phospholysine phosphohistidine inorganic pyrophosphate phosphatase)
- VIPAS39 (VPS33B interacting protein, apical-basolateral polarity regulator, spe-39 homolog)
- ITGA8 (integrin subunit alpha 8)
- FHL2 (four and a half LIM domains 2)
- AHCYL2 (adenosylhomocysteinase like 2)
- MYCBP2 (MYC binding protein 2)
- HEY1 (hes related family bHLH transcription factor with YRPW motif 1)
- ASMT (acetylserotonin O-methyltransferase)
- BMP2K (BMP2 inducible kinase)
- EIF4B (eukaryotic translation initiation factor 4B)
- GAS2 (growth arrest specific 2)
- CD247 (CD247 molecule)
- PTPN13 (protein tyrosine phosphatase non-receptor type 13)
- COL4A3 (collagen type IV alpha 3 chain)
- CD63 (CD63 molecule)
- HEMK1 (HemK methyltransferase 1, mitochondrial release factors N(5)-glutamine)
- KRT84 (keratin 84)
- SLC26A1 (solute carrier family 26 member 1)
- ANAPC5 (anaphase promoting complex subunit 5)
- ELOC (elongin C)
- NR2E3 (nuclear receptor subfamily 2 group E member 3)
- KCNK10 (potassium two pore domain channel subfamily K member 10)
- YRDC (yrdC N6-threonylcarbamoyltransferase domain containing)
- PVR (PVR cell adhesion molecule)
- STX1A (syntaxin 1A)
- ACO2 (aconitase 2)
- DMAC2 (distal membrane arm assembly component 2)
- DCAF6 (DDB1 and CUL4 associated factor 6)
